# CPC006 PC3 6H-BRD-A24054354-10.0

Organism: Homo sapiens
Source: Enrichr library LINCS L1000 Chem Pert
Set type: genes differentially expressed after treatment with a drug or compound
Resource: https://clue.io/

Up-regulated or higher (24):
ISL1, DYNLT3, EPB41L2, WASHC3, ZNF79, KBTBD11, NUP214, AKAP13, ZNF783, GRN, SDHB, CTSS, ACTL8, LMO4, DUSP7, ZNHIT6, DICER1, PTK2B, ITGB3BP, KANSL1L, PRPF18, ZNHIT2, ZNHIT3, SASH3

Down-regulated or lower (38):
SERPINB3, ADRB3, HNRNPH3, PODXL, ATP2C1, GULP1, DLEC1, PLP1, CRK, ZNF821, HPCAL4, CUL5, PHKB, CASP1, ATF1, KCNJ5, PLXDC1, ZNF83, CLN3, SNAPC3, COPS7B, ATXN10, RNASEH2A, RPL39L, HLA-DRA,
PPP2R5D, RFX1, POLR3F, SLC38A6, COPS8, PLS3, ATP2B2, SLC35E2A, SLC22A1, ADSL, BEX4, CDC42BPA, OPLAH
